Set: CPC012 VCAP 24H-s1030-10.0
Species: Homo sapiens
Database: Enrichr library LINCS L1000 Chem Pert
Set type: genes differentially expressed after treatment with a drug or compound
Resource: https://clue.io/

Up-regulated or higher (137):
AASS ABCC8 ACAA2 ACAT2 ACOX1 ACRV1 ADAM17 ADAMTS7 ADAMTS8 ADH5 ADRA2A AKAP9 AKR1C2 AKR1C3 ALAS1 ALDH3A1 ALMS1 ANGPTL2 ANK1 ANKRA2 ANP32A APBA1 APIP APLNR APLP1
APMAP APOA1 APOE ARF3 ARHGAP28 ARHGDIA ARIH1 ASB4 ASCC1 ASPH ATP6V0E1 AURKA BEST2 BMP15 BRCA2 C1orf35 C6orf62 CA12 CACNA1I CACNB2 CALCRL CALU CCKAR CDKN2A CHMP1B
CHMP6 CHRDL1 CLTA CNPY2 COCH COL1A1 COPZ1 CORIN DDX27 DHRS12 DICER1 DNMT3L DR1 DTNA DYNLL1 EDDM3B EDEM3 EHD2 EPB41L1 EPHA3 EPS15 FAM234B FOXC2 GADD45A GDF10
GHR GNAI3 GNAT1 GPD2 GRIK5 GTF2E2 HACL2 HADHA HAVCR1 HCG4B HEMK1 HLA-DRA HSPH1 IL16 INHBE ISL1 ITGA8 ITGB3 KLHL22 LOXL2 LSM14A MAP3K4 MELK MFF MIS18A
NEU2 NFIB NOTCH1 NPAS2 NPBWR2 NPR2 NPY NR2F6 OSGIN1 P2RY2 PATJ PLPBP PMPCA PNLIPRP2 POU3F2 PRKD3 PRY PSEN2 PTK2B PTPRF RAB3GAP2 RBCK1 SLC17A7 SLC2A6 SLCO5A1
SPAG7 ST3GAL6 SULT1E1 TDRD3 TGFBR2 TIMP2 VWA7 WASHC3 WWC2 XPNPEP2 ZFAND5 ZNF586

Down-regulated or lower (172):
ABI2, ACSBG1, ACSL5, ACTR5, ADGRE5, ADORA3, AGK, AJAP1, AKAP9, AKT1, ALDH3B1, ANKRD36BP2, ANXA2P3, AOX1, APAF1, ARFGEF1, ART3, ASGR1, ASGR2, ASIC3, ATP2C1, ATP6V0C, ATP9A, AURKA, BAD,
BAZ2A, BLCAP, BLK, BLOC1S1, BMAL1, BRCA2, BTN3A1, C2CD2, CADM4, CALML3, CALY, CAPN1, CAPN2, CASP3, CASP6, CBLB, CCDC88A, CD24, CD4, CD84, CDC14A, CDC27, CDC42, CDHR1, CDKN2D,
CENPC, CETN3, CHIC2, CHKB, CLSPN, CNOT6, CPSF7, CR2, CRIPT, CRISP3, CROCC, CSGALNACT2, CSPG5, CTNND1, CYP1A1, DACT1, DAXX, DCAF7, DDX43, DENR, DIAPH1, DICER1, DMAC2L, DNAH17, DNAH9,
DOK4, DPT, DPYD, DUSP3, EAF2, EFCAB14, EIF1, EIF3G, EML3, ERLIN1, ERLIN2, ESRRA, ETS2, FBN2, FBXO11, FN3K, FUBP1, G6PC2, GAR1, GLOD4, GMDS, GPER1, GPR161, GYS1, HDLBP,
HEG1, HESX1, HFE, HILPDA, HLA-DMA, HLA-DRA, HNRNPL, HOOK1, HR44, HSD17B12, ICA1, ID2, ILRUN, INF2, ING1, INTS3, KARS1, KCNJ13, KCNJ14, KIFBP, LARP1, LINC01565, LSR, LYRM1, MNAT1,
MOG, MTFR1, MYL9, NIBAN1, NUP153, NUP210, NUS1P3, OXA1L, OXCT1, P2RY13, PAFAH1B1, PIGB, PIGK, PIK3C2B, PLSCR4, PLXNA1, PROS1, PSME2, RBM48, RECK, RPL39L, SATB1, SCYL3, SHB, SIKE1,
SLC25A46, SMNDC1, SNCA, SNTB2, SPTAN1, SRC, SSTR3, TIMM17B, TPD52L2, TRAPPC6A, TRPV6, UBE3B, ZC2HC1C, ZMYM2, ZNF783, ZNF79, ZNF821, ZNF862, ZNHIT2, ZNHIT6, ZSCAN12, ZYX
